CPC012 HT29 6H-BRD-K56653679-10.0
Homo sapiens, Enrichr library LINCS L1000 Chem Pert

Set type: genes differentially expressed after treatment with a drug or compound
Resource: https://clue.io/

Up-regulated or higher (92):
JUN, BSPRY, PTK2B, CCDC59, AK2, FAM168B, CLEC7A, CNTN1, KCNH2, C11orf71, EPOR, PHGDH, CCND2, PRCP, CILP, EN1, GK2, BRD3OS, CBFA2T2, LONP2, OR10H2, RETSAT, BATF, DICER1, CYLD,
AKAP9, CACNA1B, DDX28, ETV2, ELF5, EIF5A, SZRD1, CDH3, ATP8B2, ADSS2, VWA7, FOXC2, TAF4, C5, NPAS1, INKA2, MAT2A, P4HA2, DENND6B, PVR, FN1, PBX1, IER3IP1, HSPH1, ZNF407,
IGHM, EI24, ATG4B, C1orf116, PMEPA1, HEMK1, AP1S2, FNBP1, BTD, LAMP2, RER1, ADH5, MNAT1, APOE, CASP1, HSP90B1, REG1CP, MELK, KLHL21, POLD4, ITPR3, TRIM13, ODR4, DUSP5, MBNL1,
CALM3, PRKCI, HNF4G, SUV39H1, TGFB2, AKAP8L, CCDC144A, IGFBP1, GYG2, NREP, NAXD, SLC30A10, RAD50, CCL25, ZNF586, CEP104, DSG2

Down-regulated or lower (41):
DIPK2B LPGAT1 AXIN1 EYA2 CEP97 MAP4K4 TLE6 SMNDC1 C2CD2 CACNA1I PSMD10 RAC2 IQGAP1 TMCO1 ITGBL1 ATG9A ELAVL1 ASAP2 NOP14-AS1 SPAG7 CCDC40 ELK4 JADE2 GRIK3 CRX
ATP6AP2 CD33 DSP CLDN18 CD209 CD80 HAND2 DAXX FKBP4 CCDC33 CREB3L1 KAZN FDFT1 CARMIL1 DNAJC22 CHIC2
